Gene list: Pentamidine (isethionate)_RKO
Species: Homo sapiens
Database: Harmonizome dataset Tahoe Therapeutics Tahoe 100M Perturbation Atlas
Description: Pentamidine (isethionate) perturbation in RKO cell line (Tahoe Therapeutics)
Set type: drug perturbation
Association: gene-drug perturbation associations by differential expression of gene following drug perturbation
Measurement: gene expression by RNA-seq

Increased expression (100):
- PABPC1 (poly(A) binding protein cytoplasmic 1)
- HSP90AB1 (heat shock protein 90 alpha family class B member 1)
- ELL2 (elongation factor for RNA polymerase II 2)
- MT2A (metallothionein 2A)
- LPP (LIM domain containing preferred translocation partner in lipoma)
- FRMD4A (FERM domain containing 4A)
- FLNB (filamin B)
- ZNF438 (zinc finger protein 438)
- EEF2 (eukaryotic translation elongation factor 2)
- PBX3 (PBX homeobox 3)
- NAP1L1 (nucleosome assembly protein 1 like 1)
- RPS8 (ribosomal protein S8)
- CALD1 (caldesmon 1)
- MMAB (metabolism of cobalamin associated B)
- NAV3 (neuron navigator 3)
- HSP90B1 (heat shock protein 90 beta family member 1)
- LAMB3 (laminin subunit beta 3)
- BNC2 (basonuclin zinc finger protein 2)
- HDAC9 (histone deacetylase 9)
- GBE1 (1,4-alpha-glucan branching enzyme 1)
- RAD51B (RAD51 paralog B)
- RPL14 (ribosomal protein L14)
- TPM4 (tropomyosin 4)
- AKAP9 (A-kinase anchoring protein 9)
- HMGA2 (high mobility group AT-hook 2)
- RPS6 (ribosomal protein S6)
- MTDH (metadherin)
- ZNF292 (zinc finger protein 292)
- DLC1 (DLC1 Rho GTPase activating protein)
- FHIT (fragile histidine triad diadenosine triphosphatase)
- SET (SET nuclear proto-oncogene)
- IARS1 (isoleucyl-tRNA synthetase 1)
- OSBPL8 (oxysterol binding protein like 8)
- BIRC6 (baculoviral IAP repeat containing 6)
- ZBTB20 (zinc finger and BTB domain containing 20)
- SUPT3H (SPT3 homolog, SAGA and STAGA complex component)
- KTN1 (kinectin 1)
- SSR3 (signal sequence receptor subunit 3)
- C2CD2 (C2 calcium dependent domain containing 2)
- SEMA3A (semaphorin 3A)
- CACNA2D1 (calcium voltage-gated channel auxiliary subunit alpha2delta 1)
- SAMD12 (sterile alpha motif domain containing 12)
- ITPR1 (inositol 1,4,5-trisphosphate receptor type 1)
- MAPKAP1 (MAPK associated protein 1)
- DGKI (diacylglycerol kinase iota)
- PPP1R15A (protein phosphatase 1 regulatory subunit 15A)
- ARHGEF28 (Rho guanine nucleotide exchange factor 28)
- PTPRF (protein tyrosine phosphatase receptor type F)
- NAV2 (neuron navigator 2)
- PHF3 (PHD finger protein 3)
- FTL (ferritin light chain)
- BTBD9 (BTB domain containing 9)
- EXOC4 (exocyst complex component 4)
- ROCK1 (Rho associated coiled-coil containing protein kinase 1)
- SRRM2 (serine/arginine repetitive matrix 2)
- FAM162A (family with sequence similarity 162 member A)
- PRRC2C (proline rich coiled-coil 2C)
- GCC2 (GRIP and coiled-coil domain containing 2)
- MXI1 (MAX interactor 1, dimerization protein)
- RPL18 (ribosomal protein L18)
- MT1X (metallothionein 1X)
- PIAS2 (protein inhibitor of activated STAT 2)
- ANP32B (acidic nuclear phosphoprotein 32 family member B)
- CD46 (CD46 molecule)
- IMMP2L (inner mitochondrial membrane peptidase subunit 2)
- TMEM41B (transmembrane protein 41B)
- ERC1 (ELKS/RAB6-interacting/CAST family member 1)
- KRR1 (KRR1 small subunit processome component)
- RPS6KA3 (ribosomal protein S6 kinase A3)
- HSP90AA1 (heat shock protein 90 alpha family class A member 1)
- TBC1D5 (TBC1 domain family member 5)
- EEF1G (eukaryotic translation elongation factor 1 gamma)
- MSI2 (musashi RNA binding protein 2)
- BLZF1 (basic leucine zipper nuclear factor 1)
- TLK1 (tousled like kinase 1)
- ZNF146 (zinc finger protein 146)
- BABAM2 (BRISC and BRCA1 A complex member 2)
- RPL30 (ribosomal protein L30)
- HERC4 (HECT and RLD domain containing E3 ubiquitin protein ligase 4)
- UBE2E1 (ubiquitin conjugating enzyme E2 E1)
- PAN3 (poly(A) specific ribonuclease subunit PAN3)
- WDFY3 (WD repeat and FYVE domain containing 3)
- RPL26 (ribosomal protein L26)
- BAZ1A (bromodomain adjacent to zinc finger domain 1A)
- CALR (calreticulin)
- DLG1 (discs large MAGUK scaffold protein 1)
- SMC4 (structural maintenance of chromosomes 4)
- SMURF2 (SMAD specific E3 ubiquitin protein ligase 2)
- P4HA1 (prolyl 4-hydroxylase subunit alpha 1)
- PCBP2 (poly(rC) binding protein 2)
- S100A2 (S100 calcium binding protein A2)
- SMC3 (structural maintenance of chromosomes 3)
- LUC7L2 (LUC7 like 2, pre-mRNA splicing factor)
- FOXD1 (forkhead box D1)
- SBF2 (SET binding factor 2)
- MED13L (mediator complex subunit 13L)
- SQSTM1 (sequestosome 1)
- TCEA1 (transcription elongation factor A1)
- FMNL2 (formin like 2)
- EIF3A (eukaryotic translation initiation factor 3 subunit A)

Decreased expression (100):
ACTG1, GAPDH, HSPA5, ITGB1, POTEF, EEF1A1, RPL7, UBC, UBR5, AHNAK, BIRC2, TXNRD1, GFPT2, ATP13A3, MCTP1, RBM39, EIF4G2, EXT1, RPL11, ASCC3, CD44, CLTC, NABP1, RAD21, NFKBIZ,
AP2B1, GPHN, SPAG9, PKM, SPTAN1, SPRY4, KMT2E, TOP1, PRRC2B, YWHAZ, ASAP1, ADAR, CREB5, MYH9, BPNT2, ILF3, KDM6A, SAMD9, RPS2, TNFRSF10D, TASOR2, AKAP12, DDX46, DDX5, AGO2,
SCLT1, RECQL, ERO1A, H1-4, TIMP1, ECPAS, RPS20, TARS1, PDE4D, FUBP3, YWHAB, SPRED2, KAT6A, HNRNPU, RPL38, TPT1, STAT1, ATP5F1B, BHLHE40, BRD4, ARHGEF12, RUNX1, PAPOLA, MAP1LC3B, TM4SF1,
BTAF1, SGMS2, SAMD4A, ASH1L, RCC1, TUBB4B, RAB10, EIF1, EPB41L2, DDX60L, CDCP1, ZFAND3, TPX2, CTNNA1, WAPL, PA2G4, KDM5A, GNAS, PPP3CA, CNOT1, RNF24, ARIH1, PUM2, RIOK3, SPIDR
